Organism: Homo sapiens
Source: Harmonizome dataset LINCS L1000 CMAP Signatures of Differentially Expressed Genes for Small Molecules
Set type: small molecule perturbation
Association: gene-small molecule associations by differential expression of gene following small molecule perturbation
Measurement: gene expression by L1000 assay

Increased expression (103):
- NEDD9 (neural precursor cell expressed, developmentally down-regulated 9)
- DEPP1 (DEPP autophagy regulator 1)
- IGFBP5 (insulin like growth factor binding protein 5)
- MB (myoglobin)
- HLA-DQA1 (major histocompatibility complex, class II, DQ alpha 1)
- IL32 (interleukin 32)
- COX7A1 (cytochrome c oxidase subunit 7A1)
- COL8A1 (collagen type VIII alpha 1 chain)
- PHGDH (phosphoglycerate dehydrogenase)
- SCRG1 (stimulator of chondrogenesis 1)
- VEGFA (vascular endothelial growth factor A)
- MMP7 (matrix metallopeptidase 7)
- GUCY1A1 (guanylate cyclase 1 soluble subunit alpha 1)
- WARS1 (tryptophanyl-tRNA synthetase 1)
- H2AC6 (H2A clustered histone 6)
- MMP2 (matrix metallopeptidase 2)
- TSPAN13 (tetraspanin 13)
- COL11A1 (collagen type XI alpha 1 chain)
- PDGFC (platelet derived growth factor C)
- PEG10 (paternally expressed 10)
- CALD1 (caldesmon 1)
- EMP1 (epithelial membrane protein 1)
- SLC29A1 (solute carrier family 29 member 1 (Augustine blood group))
- GRIA2 (glutamate ionotropic receptor AMPA type subunit 2)
- SHMT2 (serine hydroxymethyltransferase 2)
- CNN3 (calponin 3)
- TRPS1 (transcriptional repressor GATA binding 1)
- MGP (matrix Gla protein)
- TNC (tenascin C)
- CLIC4 (CLIC family member 4)
- NEBL (nebulette)
- SLC38A1 (solute carrier family 38 member 1)
- SIX1 (SIX homeobox 1)
- DDIT4 (DNA damage inducible transcript 4)
- ID1 (inhibitor of DNA binding 1)
- TRIB3 (tribbles pseudokinase 3)
- SEPTIN2 (septin 2)
- FN1 (fibronectin 1)
- ATF4 (activating transcription factor 4)
- NUPR1 (nuclear protein 1, transcriptional regulator)
- CLU (clusterin)
- ZFP36L1 (ZFP36 like 1 zinc finger CCCH-type)
- DKK3 (dickkopf Wnt signaling pathway inhibitor 3)
- CPE (carboxypeptidase E)
- PCSK1 (proprotein convertase subtilisin/kexin type 1)
- MYBPC1 (myosin binding protein C1)
- SLC1A4 (solute carrier family 1 member 4)
- JCHAIN (joining chain of multimeric IgA and IgM)
- PSAT1 (phosphoserine aminotransferase 1)
- FRZB (frizzled related protein)
- AMIGO2 (adhesion molecule with Ig like domain 2)
- FBXO11 (F-box protein 11)
- PDLIM5 (PDZ and LIM domain 5)
- GADD45B (growth arrest and DNA damage inducible beta)
- FHL1 (four and a half LIM domains 1)
- ASNS (asparagine synthetase (glutamine-hydrolyzing))
- LIMCH1 (LIM and calponin homology domains 1)
- SARS1 (seryl-tRNA synthetase 1)
- 1060P11.3
- ADRB2 (adrenoceptor beta 2)
- CEBPG (CCAAT enhancer binding protein gamma)
- CXCL10 (C-X-C motif chemokine ligand 10)
- PTPRO (protein tyrosine phosphatase receptor type O)
- SPARCL1 (SPARC like 1)
- PRDX2 (peroxiredoxin 2)
- C3 (complement C3)
- OSBPL10 (oxysterol binding protein like 10)
- ANOS1 (anosmin 1)
- TCTN1 (tectonic family member 1)
- JAG1 (jagged canonical Notch ligand 1)
- GDF15 (growth differentiation factor 15)
- TGFBR2 (transforming growth factor beta receptor 2)
- SERPINA1 (serpin family A member 1)
- PCK2 (phosphoenolpyruvate carboxykinase 2, mitochondrial)
- GBP1 (guanylate binding protein 1)
- COXFA4L2 (cytochrome c oxidase hypoxia associated subunit FA4L2)
- MARS1 (methionyl-tRNA synthetase 1)
- ITGA6 (integrin subunit alpha 6)
- LUM (lumican)
- SPINK4 (serine peptidase inhibitor Kazal type 4)
- SEL1L3 (SEL1L family member 3)
- TSC22D3 (TSC22 domain family member 3)
- THBS1 (thrombospondin 1)
- C1QB (complement C1q B chain)
- ALB (albumin)
- SLC7A11 (solute carrier family 7 member 11)
- ABLIM1 (actin binding LIM protein 1)
- CDH11 (cadherin 11)
- ASS1 (argininosuccinate synthase 1)
- BGN (biglycan)
- C1QA (complement C1q A chain)
- RGCC (regulator of cell cycle)
- CD9 (CD9 molecule)
- RTN2 (reticulon 2)
- XBP1 (X-box binding protein 1)
- IGKV1-5 (immunoglobulin kappa variable 1-5)
- IGHM (immunoglobulin heavy constant mu)
- ACTR2 (actin related protein 2)
- MTHFD2 (methylenetetrahydrofolate dehydrogenase (NADP+ dependent) 2, methenyltetrahydrofolate cyclohydrolase)
- CXCL9 (C-X-C motif chemokine ligand 9)
- CD24 (CD24 molecule)
- DLK1 (delta like non-canonical Notch ligand 1)
- DCN (decorin)

Decreased expression (31):
SERPINB2 SPRR3 SLC75A1 GATM SERPINB3 CHL1 HAL ELANE HDGFL3 SERPINB4 S100A7 GNG12 TIAM1 MREG TFPI2 CSRP1 ADA LYPD3 FNBP1 SPRR2B SLC25A46 BASP1 SLC1A1 RCAN1 CTTN
ADAM12 CXCL8 OAT SLC26A2 CTSG HERC5

Gene set: BRD-K09991945_GSK-3 Inhibitor II_HA1E_6.0_h_10.0_um
